Gene list: CPC002 HCC515 24H-remoxipride hydrochloride-10.0
Species: Homo sapiens
Database: Enrichr library LINCS L1000 Chem Pert
Set type: genes differentially expressed after treatment with a drug or compound
Resource: https://clue.io/

Up-regulated or higher (84):
RPL23AP7, CREM, CDC42BPA, PPP1R14B, GNAT1, EHD3, CDC45, DST, EIF4B, AAK1, SMYD3, TCP11L1, NPRL3, SLITRK2, INO80B, NFIB, GYG2, GLRX, LGALS8, DTNA, PEBP1, H4C4, XBP1, DOCK9, SYT1,
IFNA2, DLD, BET1, KAT6B, HAVCR1, CHL1, IL6ST, TNFAIP8, ATN1, PLEKHH3, CDKN1C, APLNR, TEAD3, BRD3OS, NPHP4, POU4F2, POU4F3, MYO1F, HNRNPH2, YWHAQ, LIG3, STUB1, CCND3, DSN1, DUSP7,
CDK1, CD8B, HSPA1A, DNAJB12, PLPBP, CRB1, CDK6, FBLN1, NCKAP1, FZD2, CCNH, EI24, ACO2, ABHD6, ALDH9A1, ZNF10, ADRA1A, DUSP3, ABCB6, PPP1R7, MARS1, MLEC, LDLR, GNRHR, CYP2E1,
CCND2, CPM, IL16, SPP1, KCNN2, GUF1, SOX11, KPNA6, CLINT1

Down-regulated or lower (44):
ACTG1, AK5, ALDH3A2, AP1S1, APC2, APOC4, ARHGEF6, ASGR2, ATAD2, ATP6V0A1, ATP6V0E1, ATXN10, B9D2, BCKDHB, BCR, BEX4, BRCA2, BTF3P11, BTN2A2, CBLB, CCL4, CDK2, CIB2, CYP2A6, CYP51A1,
DHRS2, DNAL4, FTSJ1, GFAP, GH1, GP9, HNRNPL, IGF2BP2, KLHL26, LHFPL6, NIBAN1, NR4A3, PPP2R5D, PRB1, PTGER4, PTPRC, RRP8, TFDP1, WDR26
